Set: FDFT1
Species: Homo sapiens
Database: Harmonizome dataset LINCS L1000 CMAP CRISPR Knockout Consensus Signatures
Description: farnesyl-diphosphate farnesyltransferase 1. This gene encodes a membrane-associated enzyme located at a branch point in the mevalonate pathway. The encoded protein is the first specific enzyme in cholesterol biosynthesis, catalyzing the dimerization of two molecules of farnesyl diphosphate in a two-step reaction to form squalene. [provided by RefSeq, Jul 2008] (NCBI Entrez Gene Database, 2222)
Link: https://ncbi.nlm.nih.gov/gene/2222
Set type: gene perturbation
Association: gene-gene associations by differential expression of gene A following perturbation of gene B
Measurement: gene expression by L1000 assay

Increased expression (250):
CXCL14 PAPSS2 MSMO1 ACAT2 CD9 HOPX PHLDA1 KRT14 RPS4Y1 CAMK2N1 SPRR1B GALNT6 RGS5 HMGCS1 AQP3 FLRT3 DNAJC12 SFN AREG S100A7 TBC1D9 CDH1 CALML3 SCD CXADR
SDC1 S100A14 ADGRG6 LYZ ECM1 DSTN AGR2 JPT1 CEACAM5 S100A8 NSDHL FBP1 CEACAM6 SC5D FDPS KRT15 BEX1 SPINK5 LIMCH1 MMP1 CLC RUBCNL NPRL2 IGFBP2 LGALS4
SLC39A8 TPM4 PDCD4 SERPINB5 LYPD3 LIMA1 C7 TFF1 PLIN3 TFPI NEBL PTPN13 F2RL1 NELL1 TUFT1 THBS1 AMIGO2 SOWAHC JUND THBS2 SEPTIN10 TP63 KRT5 TUBB2B SPRR1A
ZNF185 DDAH2 CSTA NQO2 CHN2 MME CAST NAT1 RAB25 SYBU DKK1 SCGB2A2 GLB1 MCAM DACH1 SRPX PCNA KLF6 CHEK1 TUBB6 CST1 TP53 TUBB2A MGLL CFD
PPP1R3C HLA-DQA1 S100A10 MREG PLAT HMGCR TUBA1A ILK HSD17B7 INSIG1 OLR1 KRT1 OGFOD1 REEP1 SPINK1 THY1 PLS3 PI3 DSP CLCA2 RAPSN NTS DAXX SCNN1A LEFTY1
SPRY4 CEMIP NUP85 EREG EFNA1 DSG3 SLC38A2 KRT20 LORICRIN VDAC1 TOX3 CDH17 FABP1 CYFIP2 PERP PTK6 FST PDZK1 CD52 PKP1 SCUBE2 CRIP1 CBR3 CYP51A1 SEMA5A
SELE PELI1 SLC26A3 SLC3A1 H1-0 DKK3 F2R DAB2 CAPG DEGS1 RTN1 KCNE4 SPARC KRT6A ANK3 LY6D TSPAN8 NNMT NPY1R PTPRZ1 LCP1 RP2 GLTP MMP3 JAG1
BAG3 EPB41L1 DSG1 KRT6B MTMR11 EIF1AY SPRED2 CLTB AKAP8L SLC1A1 CRK HACD3 PRR15L RIPK4 SORBS3 LSM5 TACC2 NDRG1 CXCL2 ACVR1B KRT8 CXCL12 HLA-DQB2 FABP7 RET
EEF1A2 CST4 SFXN3 GPD1L DSC2 MBNL2 EVA1B LTA4H EXT1 SCAND1 ABCC3 ANXA3 CES1 SLC44A1 PRSS3 IL18 ARHGAP6 CHST7 PMM2 UFM1 TFF3 SH3BGRL3 CSF2RB DHCR7 FDXR
LDLR BLNK JUP VIM MAOA DCHS1 DIPK1A LIG1 COL4A3 LAMP5 PBX3 RHBDF1 IER2 TMEM63A CLEC11A FADS1 PDLIM2 OLFM4 LHFPL6 NEDD9 PEX2 CD36 SKIC8 DHCR24 DNASE1L3

Decreased expression (248):
IFI44L, WFDC2, HSPA1A, CP, IFIT1, FDFT1, IRS2, KLF9, USP18, MX1, CLGN, IFI27, VTCN1, C3, TGFBI, TMEM158, CYP1B1, IFI44, OAS2, LGALS3BP, CD38, TBC1D31, ZNF395, PFN2, GABRP,
CCN3, MT1M, RSAD2, CDC45, TGM2, LTF, AGPAT5, TPD52L1, FOLR1, KLK11, PPFIA1, HERC6, CRLF1, LAPTM4B, GMPR, CSRP3, DNAJA3, CTTN, SLC1A3, CYBA, SLPI, AP1S2, GYG1, MUC16, PRAME,
RRAGD, ZHX2, PBK, PARP12, SPON1, ABL1, FOSB, GRIA2, AIM2, FIS1, CCL8, SIK1, MMP7, ZIC1, CREB3L2, DRC9, IFI6, CSGALNACT1, CHI3L1, SERPINA1, KCNN3, CXCL10, PDZRN3, PIP4K2A, KYNU,
ITPKB, STAT1, BLTP2, TNFSF10, IL10RA, ISG15, EYA2, DAAM2, MICAL2, SARAF, RTP4, SLC16A1, CXCR4, PFKP, PLOD2, TPSAB1, GPRC5B, FTH1, ODC1, ALOX5, FZD6, SMYD2, HMBOX1, MT1G, LUM,
DNMT1, TMEM260, AKR1C3, GTF2E2, PTDSS1, SLC39A14, IGHMBP2, MDFIC, ALB, LOX, AKR1C2, PLCL2, GSN, APOL1, GAPDH, BAG2, PLSCR1, CD34, AKR1C1, SORBS2, LRRC8D, EPHB6, TMOD1, ROPN1B, BBX,
IDO1, DDX60, DCLK1, SCARA3, ELMO1, RPA3, MEIS2, SERPINA3, DDIT3, AQP5, CANT1, SIX2, MAMLD1, UCP2, SSX1, NR4A2, IRF9, GSTA1, IGSF1, RHOBTB3, IFIH1, CFI, CEL, DLX5, HMGN3,
LYST, VPS13B, HERC5, LCN2, IPO13, BST2, TPD52L2, RBM38, MARCHF6, MYRF, ANKRD28, PLAGL1, CA8, MT1F, ORM1, GPATCH8, ENTREP1, PAX6, HTATIP2, GLRX2, RBPMS, GALNT1, ASXL2, TIMM9, CXCL11,
NMB, MT1E, ATP6V0E2, UPK1B, SLC25A14, JUNB, DENND2D, RIGI, EPHB2, SAT1, FOXF2, SOX17, SPTBN1, NEO1, NFE2, DAD1, HP, GALNT2, HDAC4, PIR, MTDH, CFB, TMED5, MAK16, ME2,
RIDA, SORT1, FOXC1, DAPK1, XIC, MSLN, FGF9, TRIB2, TAPBPL, EFHD1, MYBL1, MBOAT7, CHD7, TLK2, RAD54B, CORO1A, SMARCA2, CHI3L2, MS4A6A, RAB6B, FKBP4, GSR, XAF1, SPOCK2, NQO1,
OSR2, CNN3, EPS8, CD163, DUSP2, TRIP12, IFIT3, KLF2, FAM117A, VSIG4, FNDC3B, COPS7A, SST, CHP1, OASL, P2RX5, AK1, SLC27A6, UBE2H, GNA11, ATP11B, RAB5C, CCNE1
